Organism: Homo sapiens
Source: Enrichr library LINCS L1000 Chem Pert
Set type: genes differentially expressed after treatment with a drug or compound
Resource: https://clue.io/

Up-regulated or higher (129):
NPM1, NALF2, NR0B2, KDM3A, LILRA2, AIMP2, PRKX, LMO4, PRR16, ARL6IP1, PMP22, REEP5, CA6, NR0B1, CD44, RAD50, ANGPTL2, EDEM3, CLDN7, ULK2, BAHCC1, KNG1, ZWILCH, LAP3, AFF1,
IL17RC, MBNL1, IL16, MYOZ2, HSPG2, TLL2, HNRNPDL, OTOF, FAIM, CYTH1, CYP51A1, DICER1, RNF19B, GK2, COPZ1, CCND2, NPBWR2, TAPBPL, PGRMC1, TAF1D, ANP32A, DTNA, CALM3, PIP4K2A, SH3BP5,
CACNA1B, ADAMTS7, ITGB4, IL13RA1, MAP4K5, AQP1, REG1CP, NR3C1, ATP1B2, DERA, NPR2, NABP1, CCDC59, TCP10L3, GPAA1, EN1, ABCA5, KNL1, GJB1, BCLAF1, CFAP68, JPT2, ATP2B1, TNFAIP8, NUBP1,
LAMA2, ANKRD10, MPP3, CMAS, CCND3, CEP76, UTP14A, ITCH, SUB1, NPR3, CASP1, ATP11A, ZSCAN18, CYP2A6, FBXL12, CCDC30, FOXC2, TAF1A, CD180, ARSD, UBQLN2, GUCY1B1, LOX, CARMIL1, ERG,
IPO7, GPR107, OGT, ALX3, FN1, PRCP, ANXA2P2, CACNA1I, HAVCR1, PTPRC, TP53BP1, CASP6, CALU, AMDHD2, HTR5A, C11orf71, H2BC4, NTRK2, CLTB, CCL25, ATP6V0E1, PWP1, DDX31, CYLD, DEPDC1,
HNF4G, KIF18B, KLHL26, MTCL1

Down-regulated or lower (81):
ABCC6, ABCC8, ACVR1B, ADK, ADM, AGGF1, AKR1C3, ALDH3B1, AP3S2, APPBP2, ARHGAP33, ASGR2, ASS1, ATP5PO, ATP6V1D, BBLN, BCLAF1, BDH1, BMP15, BMP3, BMP7, BZW1, CALR, CASP2, CASP7,
CCL18, CCZ1, CD33, CDC14A, CDK10, CHN2, CHST5, COIL, COL4A3, CREM, CRHR1, CSTF1, CTBP2, CTTN, CYP3A43, DCTN3, DNAJA3, DR1, EBP, ECEL1, EGR4, ELF5, EPX, ERAL1, ETNK1,
FGFR1, FPGS, GATD3, GDPD5, GNPDA1, GOSR2, HAT1, HBB, HMGCS1, IFNA2, IL1B, IL6ST, IPO13, KAZN, KRT10, LSM5, LSR, MBNL2, NFIB, NGRN, QTMAN, RAB21, SHB, SKIC8, SOCS2,
STX4, STXBP2, TEFM, TRAPPC13, VPS28, XK

Gene set: CPC017 HEPG2 6H-ikk 16-10.0
